Organism: Homo sapiens
Source: Harmonizome dataset LINCS L1000 CMAP Signatures of Differentially Expressed Genes for Small Molecules
Set type: small molecule perturbation
Association: gene-small molecule associations by differential expression of gene following small molecule perturbation
Measurement: gene expression by L1000 assay

Increased expression (83):
PAFAH1B3, MEF2C, FKBP11, SERPINF1, CASP10, DUSP1, IGLV2-23, IGFBP7, IGHM, IGLV3-19, POU2AF1, VAV3, RGS5, DCN, SOD2, KCNK3, IGKV1-5, 1060P11.3, GPX3, EGR1, RHOBTB3, SPP1, SERPINE1, VWF, BMP2,
RGS16, ATP6V1D, HSPA1A, VNN1, ZFPM2, NFKBIB, IGKC, SST, SCGB2A1, NUPR1, ZNF331, C1S, CRP, C3, CCN2, CHGB, TFPI2, PLK2, ADGRF5, C1R, SCG2, TBX2, NRCAM, RBP1, LAMP3,
IGKV4-1, CTSZ, PRKCQ, PDGFRL, DKK3, ADA2, IGHD, GCG, SIK1, SLAMF7, GSDME, CADM1, HLA-DMA, IGKV3-20, PHACTR2, CXCL8, IGLJ3, KIF5C, IGL, PDZK1IP1, CCN1, UCHL1, DDIT4, LAPTM4B, SCGB1D2,
PECAM1, BLNK, AREG, AKR1B1, STC1, GNG11, UCP2, REG1B

Decreased expression (34):
- AXIN1 (axin 1)
- CDH3 (cadherin 3)
- CEACAM6 (CEA cell adhesion molecule 6)
- COCH (cochlin)
- DCK (deoxycytidine kinase)
- FEZ2 (fasciculation and elongation protein zeta 2)
- FLNA (filamin A)
- FXYD3 (FXYD domain containing ion transport regulator 3)
- GPI (glucose-6-phosphate isomerase)
- HOXA10 (homeobox A10)
- ITGAE (integrin subunit alpha E)
- LAMA3 (laminin subunit alpha 3)
- LBR (lamin B receptor)
- LTF (lactotransferrin)
- LYPLA1 (lysophospholipase 1)
- MYBPC1 (myosin binding protein C1)
- NET1 (neuroepithelial cell transforming 1)
- NRIP1 (nuclear receptor interacting protein 1)
- OAT (ornithine aminotransferase)
- PDGFC (platelet derived growth factor C)
- PPP3CA (protein phosphatase 3 catalytic subunit alpha)
- PRDX2 (peroxiredoxin 2)
- PRKCA (protein kinase C alpha)
- RANBP2 (RAN binding protein 2)
- RNASE4 (ribonuclease A family member 4)
- SCP2 (sterol carrier protein 2)
- SDC4 (syndecan 4)
- SEC23A (SEC23 homolog A, COPII component)
- SERPINB5 (serpin family B member 5)
- SLC12A2 (solute carrier family 12 member 2)
- SPTAN1 (spectrin alpha, non-erythrocytic 1)
- TARP (TCR gamma alternate reading frame protein)
- TCN1 (transcobalamin 1)
- TSPAN6 (tetraspanin 6)

Set: BRD-A24396574_celastrol_PC3_24_h_10_um
